# Wnk1 Slug Co-Overexpressed Lncap GSE114154 1

Organism: Homo sapiens
Source: Enrichr library RNAseq Automatic GEO Signatures Human
Set type: genes differentially expressed between conditions of a GEO RNA-seq study

Up-regulated or higher (250):
CHAC1, PLAAT3, GIPC3, PTGES, BNIP5, HLA-DPA1, CAMK1D, SLC51A, YARS1, TAC1, VEGFA, VIPR2, FOXN4, PLD1, FAM167A, HYOU1, MAT1A, TP53INP2, SV2B, CXADR, BEST1, HLA-DRB1, SYVN1, EDNRA, MUC20,
NIBAN1, ATF4, NFATC2, SFPQ, AARS1, NFIL3, HS3ST1, IL1RN, HLA-B, PDLIM3, BACE2, MYO5B, TSLP, SYTL2, HSPA7, PSMB8, S1PR3, PIM1, OR51E1, PDE4B, KRT75, VGLL4, FUT1, PADI2, ID4,
ADAMTS1, ENC1, SLC5A1, SLC6A9, TRIM68, TMC5, ITGAM, GPR37L1, CRYAB, IL32, HSPA5, LTBP1, CERK, ACHE, KRT2, CX3CL1, P4HA2, GIMAP6, FGF13, TNFSF15, IRF1, HRK, PDIA6, SARM1, APOL1,
DUX4L26, SLC3A2, PSAT1, SERPINA3, PTPRH, ANKRD13A, SLC44A4, TNFRSF14, ICAM1, CREB3L1, DNAH17, SLC1A5, RET, TMIE, OCLN, ETV5, FOS, GPNMB, C1QTNF5, DNAJB9, GDF15, MUC20P1, FICD, PDGFA, ERAP1,
CFB, CSF1, TAPBPL, CMKLR2, TNFRSF11B, ARHGAP25, CH17-39B16.1, THSD7B, ZG16, LCP1, MAFF, PSMB9, STC2, CNOT6LP1, PLAU, ACVRL1, ATF3, CTSS, LAMB3, IGFBP3, DDIT3, CAPN2, AHCYL1, SHH, CLDN1,
CLEC2L, ATP8A2, VNN2, CTC-398G3.1, FAM131B, NEURL3, UBD, SECTM1, NRIP3, IRAK2, AC000078.5, ALPK3, C10orf90, KRT20, CALR, RELN, ZNF503, WARS1, TRAF1, TRPM1, DGCR8, CLDN7, HLA-DRA, XBP1, PIGR,
PTGS2, LAPTM5, TRIM25, RELB, TLE4, FGF21, ARHGEF2, PRSS1, IL2RG, TRIB3, KLHDC7B, NPHS1, ADARB2, OR51E2, SERPINB7, PDIA4, EMP1, FN1, LTF, HSPA6, CDH26, COL16A1, KIF21B, SESN2, RP5-1022E24.6,
LBP, DOK5, TAPBP, NDRG4, MAGEA10, PALM2AKAP2, CCL5, DUSP5, EEIG1, SCNN1B, PRR16, ABCA4, TIMP2, SORBS2, XDH, COL8A2, EGR1, APOBEC3B, SEC61A1, FAM3D, RAB11FIP1, FER1L6, ACSL5, OASL, SLC1A4,
ZNF629, LBH, PLAAT4, MOV10L1, HMOX1, PRSS23, PLA2G2A, CCL22, SARS1, OXCT2, DNAJB1, RHPN2, LGALS3BP, MUC3A, AOX1, GARS1, RP11-1275J23.3, SFTPA1, FIBIN, LDHAP7, PLEKHA6, SIGLEC1, PSD2, KLF4, SP140L,
FLRT1, RUNX2, CD74, ANO9, KRT7, TNFSF10, RP11-514O12.4, ROCK1P1, DTNA, SEPHS2, ERO1B, HERPUD1, APOL6, SCUBE2, AC007318.5, IL2RB, MATN2, PPP1R15A, RAB39A, GTPBP2, SLC60A1, PRAMEF28P, SLC35F6, DLGAP4, SERPINA1

Down-regulated or lower (250):
AC006116.27, AC007000.10, AC009245.3, AC010970.2, AC013268.3, ACYP1, ADAM21, ADH1C, AHNAK, AK4P1, AKAP9, AL109927.1, AL356053.1, ALDH1A1, ALG10B, ANKRD12, ANKRD26, ANKRD36, ANKRD36B, ANXA1, ARRDC4, ASPM, ATAD5, ATRX, BDP1,
BRCA2, BRDT, C18orf54, CBLN2, CCDC18, CCDC186, CCDC88A, CDK1, CDKN3, CDRT4, CENPE, CENPF, CENPK, CENPQ, CENPW, CEP162, CEP19, CEP290, CEP57L1, CEP70, CEP85L, CETN3, CHAC2, CHML, CKS2,
COL3A1, COMMD8, COPS2, CROT, CTD-3105H18.16, CYP11A1, CYP3A5, CYP4A22, DBI, DCP2, DCUN1D1, DDIAS, DEK, DEMA1, DEPDC1, DEUP1, DNAJB14, DYNLT3, EEA1, EEF1E1, EMC2, EME1, EPSTI1, ERGIC2, ESCO1,
ESCO2, ESF1, ETAA1, F5, FAM111B, FANCB, FANCM, FAR2P1, FAR2P2, FIRRM, FKBP3, FSBP, G2E3, GAS2, GEN1, GIN1, GLP2R, GMFB, GOLGA4, GRAMD1C, GSTA2, H2AZ1, HAT1, HERC2P2, HMGB1,
HMGB2, HMGN5, HMMR, HPGD, IFI44L, IFI6, IFIT1, IFIT2, IFNB1, IFT25, IFT74, INSIG1, INTS4P1, ITGAE, KIAA1586, KIF14, KIF20B, LRRC63, LRRCC1, LUC7L3, LYZ, MAP9, METTL18, MIS18BP1, MND1,
MNS1, MPHOSPH6, MSH5-SAPCD1, MT-ATP6, MT-ATP8, MT-CO1, MT-CO2, MT-CO3, MT-CYB, MT-ND1, MT-ND4, MTATP6P1, MTCP1, MTND3P22, MTRNR2L11, MTRNR2L12, MYBPC1, NBPF10, NBPF12, NBPF14, NBPF19, NBPF20, NBPF26, NBPF9, NDUFA5,
NDUFB3, NEMF, NPIPA2, NQO1, NR5A2, NUF2, NUPR2, OAS2, OFCC1, OMG, ONECUT2, PALM2AKAP2, PBK, PCLAF, PCSK5, PDCD10, PHIP, PHLDB2, PIBF1, PIN4, PMS1, POLK, POLR3G, PPIG, PTAR1,
PUS7L, RAB27B, RAD51AP1, RAD54B, RANBP3L, RB1CC1, RBM41, RIMKLBP2, RP11-313J2.1, RP11-318A15.7, RP11-341N2.5, RP11-701H24.9, RP11-810K23.10, RP13-177J6.3, RPL22L1, RPS27L, RUMY2, RUMY4, SAMD9, SCOC, SELENOP, SEMA6D, SERPINB5, SERPIND1, SGIP1,
SGO2, SLC25A27, SLC38A4, SLCO1B7, SLF1, SLIRP, SMIM8, SMN1, SNAI2, SNX10, SREK1, TATDN1, TDO2, TEX15, TEX30, THRSP, TMA7, TMLHE, TMT1A, TMTC3, TRDN, TREHP1, TRGC1, TRGV9, TRIP11,
TTK, TUBA1A, TXN, TXNIP, UGT2B10, UGT2B11, UGT2B17, UGT2B28, ZBTB41, ZFP37, ZNF107, ZNF138, ZNF204P, ZNF254, ZNF267, ZNF441, ZNF484, ZNF488, ZNF518A, ZNF678, ZNF680, ZNF684, ZNF730, ZNF91, ZNF92

Study: GSE114154
